Gene list: LJP006 HEPG2 24H-palbociclib-0.12
Species: Homo sapiens
Database: Enrichr library LINCS L1000 Chem Pert
Set type: genes differentially expressed after treatment with a drug or compound
Resource: https://clue.io/

Up-regulated or higher (39):
GJA1 TNFSF10 NNMT MICAL2 ICAM1 FABP4 MYO6 ARL6IP5 PLAC8 IFI27 STK10 VCAN FBN1 MLPH EGFL6 DST FILIP1L THBS2 TXNDC9 SRGN TCIM CCN1 NRGN CD36 CHRDL1
TST VAMP8 KDELR3 LMCD1 DUSP6 LAPTM5 FHL1 CLEC2B PLPPR1 LXN SERPINA3 GOLGA8A CCN2 WIPI1

Down-regulated or lower (48):
AGPAT5, ANP32E, AUTS2, BIRC5, CALR, CAMP, CCNA2, CD24, CHI3L1, DMD, EFEMP1, FBLN5, FBN2, FBXO21, FGF2, GAL, GLUL, HLA-DQA1, HLA-DQB1, HOXB2, IGFBP5, INPP4B, KIF20A, KYNU, LITAF,
LRIG1, MEIS2, MMP9, MYBL1, MYBL2, MYLK, NUSAP1, PBK, PCP4, PER2, PLPP3, PPP1R3C, RGS5, SERPINB2, SLC7A11, SORL1, SPARCL1, SPRY2, TMEM131L, TOX, WEE1, YKT6, ZIC1
